Organism: Homo sapiens
Source: Enrichr library LINCS L1000 Chem Pert Consensus Sigs
Set type: genes differentially expressed after treatment with a drug or compound
Resource: https://maayanlab.cloud/sigcom-lincs/#/Download

Up-regulated or higher (247):
PRSS21, NAB1, SORBS2, CASP2, DRC9, CXCL1, AMACR, CDKN1B, CEACAM6, CCL18, TCF4, RCAN1, P2RY13, MAL, FPR1, MAF, HLA-DQA1, DYNLL1, KRT6B, CHL1, HPRT1, ALDH5A1, PI3, MCOLN1, TREM1,
ARG1, FERMT1, RAB27A, IKZF1, CD302, CD74, SLC26A2, AQP9, MPO, LGR5, WIPF1, GNAS, PRRG4, CEACAM1, ALDH3A2, GGH, NR1D2, QPCT, CYP4F3, CSRP2, CXCL5, SLCO2B1, RNASE3, S100A9, NOTCH1,
ZNF395, FLI1, PGAM1, VNN2, ANGPT1, KRT15, PGLYRP1, RPL36, LAMC2, ERG, ACP6, MME, GUCY1A1, PELI2, JAG1, S100A8, SELENOP, F2RL1, DPH2, BST1, MNDA, CLC, MMP8, ENGASE, FOXC1,
ENPP4, GINS1, PBLD, DAXX, ENTPD6, FABP7, ELANE, POLR2I, GPR65, MRPS16, PLBD1, CIAO3, CSGALNACT1, LDB2, SORBS1, TIE1, SERPINB6, IGFBP5, TARP, GSAP, RASGRP1, CXCL3, LTF, CAMP, NEBL,
PDGFC, CXCL6, ABCG1, POU4F1, SAT1, PLOD2, DEFA4, SNCA, CXCL2, DNASE1L3, STOM, CXADR, GRIA2, FCGR3B, CD59, TFDP2, TFCP2L1, NAMPT, BPI, TUBA1A, FCN1, CEACAM8, NRN1, S100A12, FRMD4B,
PLAUR, UBL5, C5AR1, DHFR, NDUFA1, PKIG, OLFM4, RUBCNL, DEFB1, MT1X, UBE2C, PCDH9, FABP5, GPM6B, LY75, KRT6A, SLC25A14, RARRES1, TPX2, HLA-DRA, SELL, FYB1, SPARC, HLA-DRB1, UCHL1,
CLIC5, COCH, PCK1, PAH, PLSCR4, ACOT9, PPP1R13B, SORD, S100A2, LYRM4, CDH3, RHOB, HAL, AOC1, FAM171A1, KRT1, P4HA1, STEAP1, WWTR1, EFNB2, BLNK, MYB, PRTN3, STK32B, FAM107A,
CREB1, CXCL12, GIMAP4, SCML1, KRT14, IL17RB, HSPG2, FAM111A, C3AR1, DNTT, TBCB, ADD3, MALL, ID3, SATB2, HDAC4, CYP4A11, PLPP3, B4GALT6, BCL2A1, ANXA1, ACTA2, CAPN3, COG7, TUBB2A,
LTBP1, PRUNE2, TARBP1, KRT5, TFPI, WLS, GIMAP6, CXCL14, CST7, MGAM, KLK10, EMP1, GALNT1, AHCY, IGLL1, CXCL8, BBOX1, MECOM, CYBB, HOXB7, CFAP20, BGN, CHCHD7, TLR4, PTX3,
CFI, CRYL1, FABP1, IQGAP2, RNF167, CDK14, PRAME, MYLK, S100A7, RHCG, CAV2, DPEP1, GCA, LOXL2, SLPI, TBX2, HNRNPL, APOO, BPHL, COX6B1, SRGN, GSDMB

Down-regulated or lower (247):
IRF9, CA3, ARMCX3, TMED5, EIF3J, IFI30, AKR1C2, ACTN2, OLFML3, RIMS3, PEG10, LGALS3BP, MYOZ1, NR4A1, ADCY9, REEP1, LY6E, PYGM, MAN2A1, MYH2, EEF1A2, INPP5A, HOMER1, SLC30A1, SLC19A2,
SFRP4, LDB3, FHL1, MB, HLA-G, DNAJA3, MGAT2, ZFPM2, ZBTB18, CPE, E2F2, TMT1A, MLPH, PTGIS, DKK1, BTG2, TMEM70, TFF1, ST6GALNAC4, STUB1, MYOF, SLC6A8, PTPN13, CA2, UCP2,
APOC1, PPARG, CRABP2, AKAP8L, APOE, STRN3, WASHC5, HSPB8, SLC24A3, ATP2A1, MYBPC2, RTN2, PDLIM5, SPP1, SPON2, PTGS2, C3, TYMP, TMEM158, PLEKHA5, KLHL41, CHAC1, LAMP5, SLC7A5, GSE1,
GADD45A, AXL, CILP, POLG2, PXDN, CHGB, MYL1, HSPB7, CITED2, CORO1C, PIP, CAMSAP2, SVEP1, AGR2, SPAG9, OBSL1, OXA1L, STX3, ASS1, MFAP5, AGT, ARMCX1, RBFOX1, LAP3, CYB5R1,
LRP8, HK2, SST, NXN, TNNC2, ALDH7A1, PSAP, EPS8, BEX1, RNASET2, FASN, CCNG2, ST6GALNAC5, HSD17B2, MYRF, TFRC, MYOT, STX6, DUSP11, HSPB3, GSTM3, CD55, TENT4A, NLGN4X, IFIT1,
NDNF, FST, TPM3, CARMIL1, ENAH, CGA, AMIGO2, THBS2, GPNMB, QPRT, C4BPB, PAFAH1B1, OPN3, WASF1, RBPMS, CBS, CTH, OSR2, KRT18, THBS4, ASNS, APOD, DEPTOR, CSRP3, ECI1,
SEZ6L2, MYOZ2, PLAC8, SQLE, GREB1, TNNC1, SLN, PANK3, GLT8D2, TNNT1, CKM, TOB1, NADK, TUFT1, TNNI1, CD36, SLC34A2, SLC7A11, TMEM259, CNPY3, PSCA, TFF2, COMP, PDE4DIP, PNKP,
ANOS1, SLC38A1, SLC35D1, ACAT2, ATP2A3, PLK2, CDC34, BSG, SGCD, GRAMD2B, L1CAM, MUC5B, PDLIM3, CFH, BST2, LYZ, TTN, EZR, ACTA1, BMP4, PEG3, DCLK1, ENPP1, TFPI2, LDLR,
PLAAT3, TIMP1, SLC25A24, SH2B2, SIX2, GLA, TNNI2, ATP2B1, FUT1, SGK1, PYCARD, DNM1L, ARPP19, MYL2, CAPG, ACTC1, LDOC1, ARMC9, IFITM1, KRT19, NUPR1, PLXNB2, NIT1, RHOBTB3, LSM5,
KHNYN, PDGFRL, WFS1, PPP2R3A, MYBPC1, DUSP5, PIK3R3, SERPINF1, S100A4, FGFR2, KRT8, OLFM1, SLC20A1, CXCL9, MX1, NR4A2, FYCO1, CADM1, NEUROD1, PQBP1, ISG15, PPP1R3C

Gene list: Balsalazide
